Organism: Homo sapiens
Source: Enrichr library RummaGEO DrugPerturbations 2025
Set type: genes differentially expressed after treatment with a drug or compound
Resource: https://rummageo.com/

Down-regulated or lower (6):
- AKR1C1 (aldo-keto reductase family 1 member C1)
- AKR1C2 (aldo-keto reductase family 1 member C2)
- BSG (basigin (Ok blood group))
- FTH1 (ferritin heavy chain 1)
- ITGA3 (integrin subunit alpha 3)
- TXNRD1 (thioredoxin reductase 1)

Gene list: GSE109565 12 V 2 GLYPHOSATE HUMAN
Study: GSE109565
